Organism: Mus musculus
Source: Enrichr library RNAseq Automatic GEO Signatures Mouse
Set type: genes differentially expressed between conditions of a GEO RNA-seq study

Up-regulated or higher (250):
A930018M24Rik, Abl2, Ablim2, Ablim3, Acadl, Acsl3, Acss1, Adamts15, Adamts9, Adamtsl2, Adcy4, Adgrg2, Adss1, Aff3, Agfg1, Ahcyl, Ankrd10, Apba2, Apobec2, Apol6, Arhgap21, Art1, Art5, Asb11, Asb14,
Bnc1, Atcay, Atg9a, Atp1b1, B3galnt2, BC022687, Bcr, Bnc2, Bnip3, C1qtnf3, C1qtnf5, Castor2, Ccdc117, Ccdc121, Ccdc68, Ccn5, Cdip1, Cep120, Cldn8, Cmya5, Col12a1, Col18a1, Col28a1, Col8a1, Coq8a,
Coro6, Cpne7, Cpt1b, Cryba4, Ctla2b, Ctxn3, Cxcl12, Ddit4, Dgcr8, Dip2b, Dlx1, Dmp1, Dnaja1, Dnaja4, Ece1, Efcab5, Efcab6, Eln, Enkur, Nbl1, Esrrg, Fabp3, Farp1, Faxc, Fbp1,
Fbp2, Fbxo30, Fbxo31, Fgfr1, Fkbp5, Flnb, Flvcr1, Frmpd3, Fxyd4, Fxyd6, Fyco1, Gadd45a, Gli3, Gm10557, Gm10985, Gm13199, Gm15542, Gm19065, Gm21992, Gpr176, Hamp2, Hipk3, Hmcn1, Hycc2, Igfbp2,
Il17ra, Ip6k3, Ism1, Jade2, Jade3, Jakmip3, Jcad, Katnal2, Kbtbd13, Kcna7, Kcnc1, Klf10, Klhl21, Klhl33, Krt75, Lats2, Lrp5, Lrrc74b, Lrrfip1, Maf, Map2k3, Map3k6, Mbnl2, Mims1, Mkln1,
Mpp3, Mss51, Mtfr1, Mylk2, Myof, Nalcn, Ndrg2, Nfatc2, Nnat, Nova2, Nox4, Nrep, Ociad2, Olfml2a, Ostn, Otud7b, Padi2, Pakap, Palld, Palm3, Pappa, Pbxip1, Pcbp3, Pck1, Pde4d,
Pde4dip, Pdk2, Pdk4, Pdrg1, Per2, Phaf1, Phtf2, Pias2, Piezo1, Pitpnc1, Piwil2, Plin4, Plin5, Plppr3, Ccn3, Pmepa1, Pnp, Rbp7, Ppp1r3c, Pkd1, Prkg1, Prss23, Ptp4a3, Ptpn1, Pum1,
Rab11fip3, Rabl2, Rad52, Rapgef2, Rbm3, Rc3h2, Rerg, Ret, Rev1, Ric8b, Rilpl1, Rmp64, Rras2, Runx1, Samd4, Sbds, Sbk2, Scn4b, Sebox, Slain1, Slc8a3, Slc9a2, Smad6, Smtnl1, Smurf1,
Snapc4, Sncaip, Socs6, Sox13, Spsb1, Sptb, Srek1, Stim1, Stum, Stxbp5, Tacc2, Tagln, Tcap, Telo2, Tent4b, Thbs1, Thbs2, Thpo, Tigd4, Timp3, Tlcd5, Tmem100, Tmem252, Tppp3, Tra2a,
Trim59, Trp53inp2, Tsc1, Tsc22d3, Ttbk2, Ttll7, Tubb2b, Txnip, Ube2b, Ubxn2a, Utp14b, Vldlr, Wdfy1, Wipf3, Wnt11, Xylt1, Zbtb16, Zfp1009, Zfp422-ps, Zfp451, Zfp560, Zfp664, Zfp781b, Zfp791, Zfp942

Down-regulated or lower (250):
Cyp2j6, Slc25a35, Il13ra2, Podnl1, Mccc2, Plin2, Mmp9, Dgat2, S100a8, Apol8, Blk, Hba-a2, Tnnt1, RP23-220F20.2, Srrd, Ifit3b, Gfra4, Hrnr, Gpat3, Ikzf3, Tm7sf2, Uox, Insig1, Alas2, Slc2a1,
Lipk, Pafah2, Rarres1, Hbb-bs, Tkt, Pcx, Slc5a9, Kazald1, H2-DMb2, Prss27, Hba-a1, Acaa1b, Lce1j, Rbp4, Cyp2e1, IL1F9, Eno1, Pygl, Apol7c, Cyp3a57, Top6bl, Bcl2l15, Cd209a, Scd1, Septin1,
Acss2, Supt3, Ces4a, Acsf2, Ly6g5b, Mrap, Gna14, Hsd17b12, Tmem156, Nrg4, Tst, Ifi206, Ptges, Exo5, Skap1, Clnk, Apoc2, Me1, Angptl8, Fabp7, Acsl1, Mup16, Sgpp2, H2-M2, Sprr2d,
Acp5, Ptgdr2, Il23r, Aox4, Smpd1, Acaca, Isg20, Rims4, Rdh1, Gm3336, F830045P16Rik, Lat, Sorl1, Spn, Neurl3, Retn, Krt6b, Acly, Alox12b, Vash2, Il18r1, Csf2rb2, Ifih1, Ikzf4, Asah2,
Myl6b, Mppe1, Trdc, Mr1, Cd3g, Coxfa4l2, Ap5b1, Orm1, Zc3h12a, Slc25a10, Gys2, Map2k6, Gal3st4, BC100530, Apoc4, Coasy, Slfn1, Crmp1, Xlr4c, Gprin2, Nsdhl, Aldh1a7, Clec2l, St6gal2, AAdacl4fm3,
Napsa, Gm3055, Il12rb2, Igsf1, C130074G19Rik, Adora3, Psat1, Sdr9c7, Slurp2, Rttn, Adgre4, Cdkn2c, Il36a, Dhcr7, Snca, Il36rn, Pdcd1, Il36b, Sox15, Slc25a1, Ephx3, Rinl, Siglech, Trgc1, Cd3d,
Fabp5, Slc12a1, G6pdx, Psd2, Nat8l, Acox2, Tlr6, Echdc1, Hlcs, Tspear, Sprr2a2, Lrch4, Nptx1, Itgal, Sprr1b, Trgv6, Lrtm2, Agpat2, Adcy10, Il4i1, Mid1ip1, Mup3, Ccr6, Tbc1d10c, Ms4a4c,
Hoxa2, Faf1, Ivl, Bco2, Prkcb, Cxcr6, Hlx, Mcemp1, Tshr, Clec4n, Mro, Dpep2, Clstn3, Acbd4, Lrfn1, Trdv4, Cd247, Zap70, Cfap57, Flvcr2, Ppfia4, Casp8, Aacs, Pdss1, Pgd,
Scart1, Aadac, Maob, Ltb, Gsta3, Csf3r, Aspg, Mpc2, Cdo1, Klk13, Letmd1, Ifi208, F5, Icos, Jaml, Ptprcap, Cd207, Gm12176, Cyp4f37, Lce1k, Hal, Ifi47, Sdr42e1, S100a9, H2bc6,
Fasn, Nccrp1, Gypa, Dll4, Parm1, Thrsp, Lrrc4b, Dgat1, Wif1, Lonp2, Mup20, Aqp9, Slc36a2, Fam3b, Elovl3, Enpep, Ptger3, Gsdmc, Trgc2, Pgcka1, Ascl4, 2010003K11Rik, Hbb-bt, Rdh11, Sell

Set: Colonized Staphlyococcus Epidermidis Staphylococcus GSE130986 1
Study: GSE130986
